vancomycin-2498
Homo sapiens, Harmonizome dataset CMAP Signatures of Differentially Expressed Genes for Small Molecules

Set type: small molecule perturbation
Association: gene-small molecule associations by differential expression of gene following small molecule perturbation
Measurement: gene expression by microarray

Increased expression (100):
ANGPTL2, APC2, APOBEC3G, ATAT1, BARX1, BBS9, CACNA1I, CCN3, CD70, CDC14A, CFAP45, CNPY4, COL1A2, CRABP2, CREM, CTSZ, DLK2, DSCAM, EDNRA, EFNA4, EPB41L4A, ESRRA, EXOSC2, FBXL18, FGFR2,
GATM, GLIPR1, GNA11, GPR22, GPX2, GVINP1, HFE, HIPK3, HOXA4, IDS, IFNA14, IHH, IL2, ING2, ITGA2B, KCNA3, KCNN1, LEPR, LILRA2, LILRB3, LRRC1, MAP7, MAX, MBNL3, MMP3,
MYL10, NDST1, NEUROD4, NPPA, NPR1, NPTXR, NUP88, PAX5, PDIA2, PDK4, PHF8, PMCHL1, PML, PODNL1, POU2F2, PPARA, PPP1R13B, PTGER1, PTH1R, QPCTL, RAB26, RANBP1, RBFOX2, REPS1, RFPL3S,
SBNO2, SCN5A, SDHB, SH3PXD2A, SHOX2, SLC5A5, SNAPC5, SOX10, SRSF7, STS, SURF2, TCP11L1, TNC, TNFAIP1, TP53I11, TTLL3, USP5, VNN1, ZER1, ZFHX2, ZNF444, ZNF550, ZNF778, ZSCAN18, ZSWIM1

Decreased expression (97):
- A1CF (APOBEC1 complementation factor)
- ACBD4 (acyl-CoA binding domain containing 4)
- ADTRP (androgen dependent TFPI regulating protein)
- AIM2 (absent in melanoma 2)
- AIPL1 (AIP like 1 HSP90 co-chaperone)
- ARHGEF10L (Rho guanine nucleotide exchange factor 10 like)
- BIK (BCL2 interacting killer)
- BTBD8 (BTB domain containing 8)
- BTF3P12 (basic transcription factor 3 pseudogene 12)
- C1orf56 (chromosome 1 open reading frame 56)
- CBR3 (carbonyl reductase 3)
- CD3D (CD3 delta subunit of T-cell receptor complex)
- CDK3 (cyclin dependent kinase 3)
- CDKL3 (cyclin dependent kinase like 3)
- CEND1 (cell cycle exit and neuronal differentiation 1)
- CES3 (carboxylesterase 3)
- CFP (complement factor properdin)
- CHRNA9 (cholinergic receptor nicotinic alpha 9 subunit)
- CHST10 (carbohydrate sulfotransferase 10)
- CHST7 (carbohydrate sulfotransferase 7)
- CHST8 (carbohydrate sulfotransferase 8)
- CLCN2 (chloride voltage-gated channel 2)
- CMKLR2 (chemerin chemokine-like receptor 2)
- CNTN1 (contactin 1)
- CTSD (cathepsin D)
- CTSV (cathepsin V)
- DCAF17 (DDB1 and CUL4 associated factor 17)
- DGKG (diacylglycerol kinase gamma)
- ELK4 (ETS transcription factor ELK4)
- FAAP100 (FA core complex associated protein 100)
- FGL1 (fibrinogen like 1)
- FLJ21369
- FLRT1 (fibronectin leucine rich transmembrane protein 1)
- FLVCR2 (FLVCR choline and putative heme transporter 2)
- FZD3 (frizzled class receptor 3)
- GABRA2 (gamma-aminobutyric acid type A receptor subunit alpha2)
- GAL3ST4 (galactose-3-O-sulfotransferase 4)
- GRIP2 (glutamate receptor interacting protein 2)
- H2AC14 (H2A clustered histone 14)
- HSPB8 (heat shock protein family B (small) member 8)
- IFT46 (intraflagellar transport 46)
- ITGAX (integrin subunit alpha X)
- LATS1 (large tumor suppressor kinase 1)
- LRP2 (LDL receptor related protein 2)
- LY6G6C (lymphocyte antigen 6 family member G6C)
- MADCAM1 (mucosal vascular addressin cell adhesion molecule 1)
- MAGIX (MAGI family member, X-linked)
- MAK (male germ cell associated kinase)
- MEGF8 (multiple EGF like domains 8)
- METRN (meteorin, glial cell differentiation regulator)
- METTL8 (methyltransferase 8, tRNA N3-cytidine)
- MPDU1 (mannose-P-dolichol utilization defect 1)
- MTRF1 (mitochondrial translation release factor 1)
- NCKAP1L (NCK associated protein 1 like)
- NECAB2 (N-terminal EF-hand calcium binding protein 2)
- NECAB3 (N-terminal EF-hand calcium binding protein 3)
- NECTIN2 (nectin cell adhesion molecule 2)
- NLK (nemo like kinase)
- OR1D2 (olfactory receptor family 1 subfamily D member 2)
- PADI2 (peptidyl arginine deiminase 2)
- PDLIM2 (PDZ and LIM domain 2)
- PEX26 (peroxisomal biogenesis factor 26)
- PHKG2 (phosphorylase kinase catalytic subunit gamma 2)
- PLCD1 (phospholipase C delta 1)
- POM121L2 (POM121 transmembrane nucleoporin like 2)
- PPT2 (palmitoyl-protein thioesterase 2)
- RAB3A (RAB3A, member RAS oncogene family)
- RAPGEFL1 (Rap guanine nucleotide exchange factor like 1)
- RHBDF2 (rhomboid 5 homolog 2)
- SH3BGR (SH3 domain binding glutamate rich protein)
- SLC66A1 (solute carrier family 66 member 1)
- SLFN12 (schlafen family member 12)
- SOX12 (SRY-box transcription factor 12)
- SPACA9 (sperm acrosome associated 9)
- ST8SIA4 (ST8 alpha-N-acetyl-neuraminide alpha-2,8-sialyltransferase 4)
- ST8SIA5 (ST8 alpha-N-acetyl-neuraminide alpha-2,8-sialyltransferase 5)
- STAG3L4 (STAG3 cohesin complex component like 4 (pseudogene))
- STAT5A (signal transducer and activator of transcription 5A)
- TAOK1 (TAO kinase 1)
- TGFBRAP1 (transforming growth factor beta receptor associated protein 1)
- THBS4 (thrombospondin 4)
- TMEM140 (transmembrane protein 140)
- TNFRSF10D (TNF receptor superfamily member 10d)
- TRAF2 (TNF receptor associated factor 2)
- TRAIP (TRAF interacting protein)
- TRPV1 (transient receptor potential cation channel subfamily V member 1)
- TSC22D4 (TSC22 domain family member 4)
- USP19 (ubiquitin specific peptidase 19)
- VPS33A (VPS33A core subunit of CORVET and HOPS complexes)
- VSIG10 (V-set and immunoglobulin domain containing 10)
- VWA1 (von Willebrand factor A domain containing 1)
- ZBTB22 (zinc finger and BTB domain containing 22)
- ZFP37 (ZFP37 zinc finger protein)
- ZNF254 (zinc finger protein 254)
- ZNF34 (zinc finger protein 34)
- ZNF442 (zinc finger protein 442)
- ZNF862 (zinc finger protein 862)
